Organism: Mus musculus
Source: Enrichr library HDSigDB Mouse 2021
Set type: gene signatures collected for Huntington's disease research
Resource: https://www.hdinhd.org/

Genes (58):
- Aen (apoptosis enhancing nuclease)
- Alas2 (aminolevulinic acid synthase 2, erythroid)
- Aqp4 (aquaporin 4)
- Atg13 (autophagy related 13)
- Bhlha15 (basic helix-loop-helix family, member a15)
- Bscl2 (BSCL2 lipid droplet biogenesis associated, seipin)
- Bysl (bystin-like)
- Csad (cysteine sulfinic acid decarboxylase)
- Dnajc11 (DnaJ heat shock protein family (Hsp40) member C11)
- Dntt (deoxynucleotidyltransferase, terminal)
- Eif2b4 (eukaryotic translation initiation factor 2B, subunit 4 delta)
- Entpd7 (ectonucleoside triphosphate diphosphohydrolase 7)
- Fam25a (family with sequence similarity 25, member A)
- Fen1 (flap structure specific endonuclease 1)
- Fgf21 (fibroblast growth factor 21)
- Fitm1 (fat storage-inducing transmembrane protein 1)
- Ftsj3 (FtsJ RNA 2'-O-methyltransferase 3)
- Galnt11 (polypeptide N-acetylgalactosaminyltransferase 11)
- Gpc1 (glypican 1)
- Grhl1 (grainyhead like transcription factor 1)
- Ier3ip1 (immediate early response 3 interacting protein 1)
- Kti12 (KTI12 homolog, chromatin associated)
- Lhpp (phospholysine phosphohistidine inorganic pyrophosphate phosphatase)
- Lrrc41 (leucine rich repeat containing 41)
- Noa1 (nitric oxide associated 1)
- Nol12 (nucleolar protein 12)
- Nup93 (nucleoporin 93)
- Pde12 (phosphodiesterase 12)
- Pik3r3 (phosphoinositide-3-kinase regulatory subunit 3)
- Pitx3 (paired-like homeodomain transcription factor 3)
- Pomp (proteasome maturation protein)
- Prrc1 (proline-rich coiled-coil 1)
- Qrsl1 (glutaminyl-tRNA synthase (glutamine-hydrolyzing)-like 1)
- Rint1 (RAD50 interactor 1)
- Rraga (Ras-related GTP binding A)
- Rrp12 (ribosomal RNA processing 12 homolog)
- Rtf2 (replication termination factor 2)
- Sar1a (secretion associated Ras related GTPase 1A)
- Sec22b (SEC22 homolog B, vesicle trafficking protein)
- Sec23b (SEC23 homolog B, COPII coat complex component)
- Sema5b (sema domain, seven thrombospondin repeats (type 1 and type 1-like), transmembrane domain (TM) and short cytoplasmic domain, (semaphorin) 5B)
- Slc25a22 (solute carrier family 25 (mitochondrial carrier, glutamate), member 22)
- Snca (synuclein, alpha)
- Srp19 (signal recognition particle 19)
- Srp68 (signal recognition particle 68)
- Srprb (signal recognition particle receptor, B subunit)
- St3gal3 (ST3 beta-galactoside alpha-2,3-sialyltransferase 3)
- Sult1e1 (sulfotransferase family 1E, member 1)
- Syvn1 (synovial apoptosis inhibitor 1, synoviolin)
- Themis (thymocyte selection associated)
- Thoc5 (THO complex 5)
- Tmem39a (transmembrane protein 39a)
- Tnfaip8l1 (tumor necrosis factor, alpha-induced protein 8-like 1)
- Txndc12 (thioredoxin domain containing 12 (endoplasmic reticulum))
- Tysnd1 (trypsin domain containing 1)
- Ube2o (ubiquitin-conjugating enzyme E2O)
- Ubxn4 (UBX domain protein 4)
- Zap70 (zeta-chain (TCR) associated protein kinase)

Gene set: Genes Up-Regulated In CAG Length-Dependent Genes In 2 Mon Mouse Liver PMID26900923
Study: PMID:26900923
